Organism: Homo sapiens
Source: Enrichr library LINCS L1000 Chem Pert
Set type: genes differentially expressed after treatment with a drug or compound
Resource: https://clue.io/

Up-regulated or higher (37):
ADH5 ASRGL1 C2CD5 CCDC30 CCL25 CEP72 COL8A2 CPA4 DNAH9 DRD2 DYNC2LI1 DYRK1B EPS8 GRID2 HSD17B11 IKBKB IKBKE JUN LSM14A LY75 MAIP1 MAPKBP1 NPR1 PCDH7 PTK2B
PWP1 RBM15B RECK RPA1 SLC25A13 SMNDC1 SNCA STXBP2 TANC2 WSB1 XK ZNF821

Down-regulated or lower (11):
ABHD2 ARHGAP15 CD93 EML3 ITGA10 MMP1 QTGAL RASGRF1 RBMS1 SPR ZNF586

Set: CPC016 A375 6H-sb 216641 hydrochloride-10.0
